Gene set: LJP007 HT29 24H-PD-0325901-1.11
Species: Homo sapiens
Database: Enrichr library LINCS L1000 Chem Pert
Set type: genes differentially expressed after treatment with a drug or compound
Resource: https://clue.io/

Up-regulated or higher (175):
AAMDC, ABAT, ADH1C, AFF1, AGR2, ALDH1A1, ALDH2, AMACR, ANK3, ANKMY2, ANKRD10, ANPEP, AOC1, APOD, ARL6IP5, ARMCX1, ATP6V0E1, ATP9A, BASP1, BAZ2B, BBS1, BDH2, BEX1, BLNK, BTG1,
BTG2, BTN3A2, C2CD5, CAPG, CBLB, CCDC28A, CCDC92, CCNG2, CD24, CDK19, CDKN1C, CDKN2C, CEACAM5, CEBPA, CELF2, CITED2, CLDN3, CREBL2, CTSA, CXCL13, CYFIP2, DDAH2, DDX17, DDX3Y, DDX60,
DECR1, DUSP10, DUSP22, EAPP, EIF1AY, ELF3, ERBB2, ERBB3, ETNK1, FBN2, FCGBP, FOXO3, FOXO4, FXYD3, FZD2, GABARAPL2, GATA6, GLS, GOLGA8A, GOLPH3L, GPATCH8, GRN, GSDMB, GSN, GULP1,
HBP1, HCP5, HERC1, HES1, HLA-DQA1, HLA-E, HMOX1, HOOK2, HOXA5, HSD17B11, HSPB1, IDH1, IDS, IFI6, IGKV1-5, IGKV4-1, IGL, IGLV2-23, KLHL24, LCN2, LCP2, LINC00342, LRIG1, LXN, LY75,
MICAL1, MVP, MYLIP, NEU1, NOSIP, NPC2, NRIP1, NUPR1, OLFM4, ORAI3, PBLD, PBXIP1, PDCD4, PDZK1IP1, PHACTR2, PHYH, PIK3C2B, PIK3IP1, PIK3R3, PLAGL1, PLEKHA5, PNRC1, PROM1, PRR15L, PRSS8,
PSMB9, PXDN, PYCARD, QPRT, RAB11FIP1, RAB9A, RARRES1, RETREG1, SCNN1A, SCPEP1, SEL1L3, SELENBP1, SELENOP, SEMA6A, SESN1, SH3BGRL, SIDT2, SLC3A1, SLPI, SMPDL3A, SNX2, SOX4, SPATA20, SPINK1, SPINT1,
SULT1A1, SULT1C2, SYNE2, SYT17, TAX1BP3, TFF3, TMEM59, TNFSF10, TNFSF13, TOX, TOX3, TPP1, TST, TTC39A, TUBA1A, TXNIP, UCP2, VIM, VPS13B, VPS13C, VWA5A, WFDC2, YPEL5, ZKSCAN1, ZNF91

Down-regulated or lower (142):
ABCE1, ADISSP, ADM, AGPAT5, ANXA1, ARHGDIA, ATAD2, BIRC5, BOP1, BUB1, BYSL, CALU, CAV1, CCDC85B, CCDC86, CCNA2, CCNB1, CD320, CDC25A, CDC45, CDC6, CDCA4, CDK1, CENPN, CENPU,
CEP55, CHEK2, CKS1B, COL1A1, CPE, CSE1L, CSRP1, CTNNAL1, CTPS1, DDX21, DKC1, DKK1, DNAJC9, DPH2, DSCC1, DTL, DUSP6, DUSP7, EIF1AX, EIF5A, ELOVL6, ENO1, EREG, EXO1, EXOSC2,
FABP5, FEN1, FOSL1, FST, GAL, GINS1, GINS2, GINS3, GJA1, GRWD1, HBB, HJURP, HSP90AA1, HSP90AB1, HSPA8, HSPD1, HSPH1, IARS1, ID1, IER3, IFRD2, INPP1, IPO5, IPO7, ITGB5,
LPAR1, MAD2L1, MAK16, MCM10, MCM3, MCM4, MCM6, MCM7, MRTO4, MTHFD2, MYBL1, MYBL2, MYC, NME1, NOLC1, NOP16, NOP56, ODC1, PAICS, PEA15, PHLDA1, PLK1, PNO1, POLD2, POLE2,
POLE3, POLR1G, PPAT, PPIF, PRPF4, PTRH2, PUM3, PUS7, PYCR1, RAD51, RANGAP1, RFC2, RFC3, RFC4, RIOX2, RPP40, RRM1, RRM2, RRP12, RRS1, SERPINB5, SHC1, SLC25A32, SLC35F2, SLC7A1,
SLC7A5, SPRY2, SRM, STEAP1, STEAP3, SUV39H1, TFRC, THBS1, TIPIN, TPM4, TPX2, TRIP13, TUBB2A, TWNK, UBE2S, UPP1, XIST
